# CPC013 SKB 24H-BRD-K45818044-10.0

Organism: Homo sapiens
Source: Enrichr library LINCS L1000 Chem Pert
Set type: genes differentially expressed after treatment with a drug or compound
Resource: https://clue.io/

Up-regulated or higher (123):
- ACOX1 (acyl-CoA oxidase 1)
- ADAMTS8 (ADAM metallopeptidase with thrombospondin type 1 motif 8)
- ADH5 (alcohol dehydrogenase 5 (class III), chi polypeptide)
- AGA (aspartylglucosaminidase)
- AIRIM (AFG2 interacting ribosome maturation factor)
- AKR1C2 (aldo-keto reductase family 1 member C2)
- ALDH1L1 (aldehyde dehydrogenase 1 family member L1)
- ALG8 (ALG8 alpha-1,3-glucosyltransferase)
- ALMS1 (ALMS1 centrosome and basal body associated protein)
- ANAPC5 (anaphase promoting complex subunit 5)
- AP2B1 (adaptor related protein complex 2 subunit beta 1)
- APOE (apolipoprotein E)
- APOOL (apolipoprotein O like)
- ARHGEF3 (Rho guanine nucleotide exchange factor 3)
- ARIH1 (ariadne RBR E3 ubiquitin protein ligase 1)
- ASB6 (ankyrin repeat and SOCS box containing 6)
- ASF1B (anti-silencing function 1B histone chaperone)
- ATXN2L (ataxin 2 like)
- AVIL (advillin)
- B3GALT1 (beta-1,3-galactosyltransferase 1)
- BCLAF1 (BCL2 associated transcription factor 1)
- BICD2 (BICD cargo adaptor 2)
- C5 (complement C5)
- CA14 (carbonic anhydrase 14)
- CAD (carbamoyl-phosphate synthetase 2, aspartate transcarbamylase, and dihydroorotase)
- CASKIN2 (CASK interacting protein 2)
- CBLL1 (Cbl proto-oncogene like 1)
- CCL25 (C-C motif chemokine ligand 25)
- CCND1 (cyclin D1)
- CCNE2 (cyclin E2)
- CCNI (cyclin I)
- CD58 (CD58 molecule)
- CDK13 (cyclin dependent kinase 13)
- CENPM (centromere protein M)
- CEP83 (centrosomal protein 83)
- CHD3 (chromodomain helicase DNA binding protein 3)
- CHI3L1 (chitinase 3 like 1)
- CHRNA5 (cholinergic receptor nicotinic alpha 5 subunit)
- CLEC11A (C-type lectin domain containing 11A)
- CPSF7 (cleavage and polyadenylation specific factor 7)
- CROCC (ciliary rootlet coiled-coil, rootletin)
- CYP2J2 (cytochrome P450 family 2 subfamily J member 2)
- DAG1 (dystroglycan 1)
- DGCR6L (DiGeorge syndrome critical region gene 6 like)
- DGCR8 (DGCR8 microprocessor complex subunit)
- DNASE1L2 (deoxyribonuclease 1 like 2)
- DNMT3L (DNA methyltransferase 3 like)
- DPT (dermatopontin)
- DUSP7 (dual specificity phosphatase 7)
- DYRK2 (dual specificity tyrosine phosphorylation regulated kinase 2)
- EIF4EBP1 (eukaryotic translation initiation factor 4E binding protein 1)
- ENTPD4 (ectonucleoside triphosphate diphosphohydrolase 4)
- EPN2 (epsin 2)
- EPRS1 (glutamyl-prolyl-tRNA synthetase 1)
- FBN1 (fibrillin 1)
- FBP2 (fructose-bisphosphatase 2)
- FBXL5 (F-box and leucine rich repeat protein 5)
- FCGR2A (Fc gamma receptor IIa)
- FGFR2 (fibroblast growth factor receptor 2)
- FMO3 (flavin containing dimethylaniline monoxygenase 3)
- FRS3 (fibroblast growth factor receptor substrate 3)
- FSCN1 (fascin actin-bundling protein 1)
- GALNT3 (polypeptide N-acetylgalactosaminyltransferase 3)
- GAPDH (glyceraldehyde-3-phosphate dehydrogenase)
- GART (phosphoribosylglycinamide formyltransferase, phosphoribosylglycinamide synthetase, phosphoribosylaminoimidazole synthetase)
- GDI2 (GDP dissociation inhibitor 2)
- GGT1 (gamma-glutamyltransferase 1)
- GOLGA3 (golgin A3)
- GP9 (glycoprotein IX platelet)
- GPAA1 (glycosylphosphatidylinositol anchor attachment 1)
- GPR22 (G protein-coupled receptor 22)
- GRM4 (glutamate metabotropic receptor 4)
- GTPBP8 (GTP binding protein 8)
- GUCY1B1 (guanylate cyclase 1 soluble subunit beta 1)
- GUCY1B2 (guanylate cyclase 1 soluble subunit beta 2 (pseudogene))
- HEMK1 (HemK methyltransferase 1, mitochondrial release factors N(5)-glutamine)
- HLF (HLF transcription factor, PAR bZIP family member)
- IFNA2 (interferon alpha 2)
- IL17RB (interleukin 17 receptor B)
- INPP5D (inositol polyphosphate-5-phosphatase D)
- ITGB3 (integrin subunit beta 3)
- KCND3 (potassium voltage-gated channel subfamily D member 3)
- LIPA (lipase A, lysosomal acid type)
- MAGOHB (mago homolog B, exon junction complex subunit)
- MCOLN1 (mucolipin TRP cation channel 1)
- MNAT1 (MNAT1 component of CDK activating kinase)
- MVB12B (multivesicular body subunit 12B)
- NPBWR2 (neuropeptides B and W receptor 2)
- NR2F6 (nuclear receptor subfamily 2 group F member 6)
- NR5A2 (nuclear receptor subfamily 5 group A member 2)
- PAN2 (poly(A) specific ribonuclease subunit PAN2)
- PMP22 (peripheral myelin protein 22)
- PMPCA (peptidase, mitochondrial processing subunit alpha)
- PNLIPRP2 (pancreatic lipase related protein 2 (gene/pseudogene))
- PRKAG2 (protein kinase AMP-activated non-catalytic subunit gamma 2)
- PTK2B (protein tyrosine kinase 2 beta)
- PTPRF (protein tyrosine phosphatase receptor type F)
- PYY (peptide YY)
- RAD51C (RAD51 paralog C)
- RALGDS (ral guanine nucleotide dissociation stimulator)
- RARB (retinoic acid receptor beta)
- RBM15B (RNA binding motif protein 15B)
- RPA2 (replication protein A2)
- RRP8 (ribosomal RNA processing 8)
- SGF29 (SAGA complex associated factor 29)
- SLC39A4 (solute carrier family 39 member 4)
- ST3GAL6 (ST3 beta-galactoside alpha-2,3-sialyltransferase 6)
- SYNGR3 (synaptogyrin 3)
- TACC2 (transforming acidic coiled-coil containing protein 2)
- THAP11 (THAP domain containing 11)
- TIMP3 (TIMP metallopeptidase inhibitor 3)
- TMEM50A (transmembrane protein 50A)
- TRAPPC3 (trafficking protein particle complex subunit 3)
- TRIM13 (tripartite motif containing 13)
- VEGFA (vascular endothelial growth factor A)
- ZNF813 (zinc finger protein 813)
- ZNF814 (zinc finger protein 814)
- ZNF816 (zinc finger protein 816)
- ZSCAN18 (zinc finger and SCAN domain containing 18)
- ZSCAN2 (zinc finger and SCAN domain containing 2)
- ZSCAN5A (zinc finger and SCAN domain containing 5A)
- ZSWIM1 (zinc finger SWIM-type containing 1)
- ZWILCH (zwilch kinetochore protein)

Down-regulated or lower (53):
- POP4 (POP4 ribonuclease P/MRP subunit)
- ZNHIT2 (zinc finger HIT-type containing 2)
- ECPAS (Ecm29 proteasome adaptor and scaffold)
- RNMT (RNA guanine-7 methyltransferase)
- ZNF79 (zinc finger protein 79)
- KIR3DX1 (killer cell immunoglobulin like receptor, three Ig domains X1 (pseudogene))
- ZZEF1 (zinc finger ZZ-type and EF-hand domain containing 1)
- GFAP (glial fibrillary acidic protein)
- PTPRB (protein tyrosine phosphatase receptor type B)
- CHRNA4 (cholinergic receptor nicotinic alpha 4 subunit)
- GNAI3 (G protein subunit alpha i3)
- ABI2 (abl interactor 2)
- COPS7B (COP9 signalosome subunit 7B)
- LINC01565 (long independently transcribed non-coding RNA 1565)
- NPRL3 (NPR3 like, GATOR1 complex subunit)
- KLHL22 (kelch like family member 22)
- CDK10 (cyclin dependent kinase 10)
- CALHM2 (calcium homeostasis modulator family member 2)
- ITCH (itchy E3 ubiquitin protein ligase)
- NPHS2 (NPHS2 stomatin family member, podocin)
- KIFBP (kinesin family binding protein)
- CCL18 (C-C motif chemokine ligand 18)
- RAD51B (RAD51 paralog B)
- WSB1 (WD repeat and SOCS box containing 1)
- NPR1 (natriuretic peptide receptor 1)
- CCDC30 (coiled-coil domain containing 30)
- CDC14B (cell division cycle 14B)
- CHMP3 (charged multivesicular body protein 3)
- ADO (2-aminoethanethiol dioxygenase)
- TDRD3 (tudor domain containing 3)
- NPHS1 (NPHS1 adhesion molecule, nephrin)
- COPS8 (COP9 signalosome subunit 8)
- AURKA (aurora kinase A)
- ATP6V0A1 (ATPase H+ transporting V0 subunit a1)
- ZNHIT6 (zinc finger HIT-type containing 6)
- SHTN1 (shootin 1)
- GRN (granulin precursor)
- MAB21L1 (mab-21 like 1)
- GSTM1 (glutathione S-transferase mu 1)
- NUP133 (nucleoporin 133)
- GAPDH (glyceraldehyde-3-phosphate dehydrogenase)
- ATG4A (autophagy related 4A cysteine peptidase)
- ATOSB (atos homolog B)
- ZSCAN12 (zinc finger and SCAN domain containing 12)
- DNASE1L3 (deoxyribonuclease 1L3)
- TESK1 (testis associated actin remodelling kinase 1)
- CRYBB1 (crystallin beta B1)
- ACAA2 (acetyl-CoA acyltransferase 2)
- ZNF783 (zinc finger protein 783)
- ESRRA (estrogen related receptor alpha)
- BCLAF1 (BCL2 associated transcription factor 1)
- MPZL1 (myelin protein zero like 1)
- CORO1A (coronin 1A)
